# 14-Dichlorobenzene-735 mg/kg in CMC-Rat-Kidney-1d

Organism: Rattus norvegicus
Source: Enrichr library DrugMatrix
Set type: genes differentially expressed in rat or human cells and tissues after a compound
Resource: https://ntp.niehs.nih.gov/drugmatrix/

Up-regulated or higher (302):
Abca2, Acadvl, Acox1, Acss2, Acta2, Acy1, Adora3, Agpat1, Agrn, Ahcy, Ampd2, Anapc5, Anp32a, Apoe, Araf, Arhgef18, Arhgef7, Arid2, Arl6ip5, Atp1b1, Atp5f1a, Atp5f1c, Atp5mc3, Atp5mf, Atp6ap2,
Atp6v1c1, Baat, Banf1, Bbs2, Bgn, Bsg, Btf3, C13h1orf116, Capn1, Capn15, Cbx6, Cd74, Cdh1, Cfl1, Chchd3, Chd4, Chst10, Cisd1, Clcnka, Cldn7, Cln6, Cltc, Cltrn, Cnpy3, Coa5,
Col18a1, Col4a1, Copa, Cops9, Cox5a, Cox7b, Cpt1a, Crat, Cryab, Crym, Cryz, Csde1, Cstb, Ctbp1, Ctdsp1, Cubn, Cuta, Cxcl16, Cxxc5, Cyp4a8, Dazap1, Dcxr, Decr1, Defb1, Degs1,
Dhrs11, Dock8, Dsp, Eci3, Ehhadh, Emc10, Ephx2, Eps8, Eps8l2, Ergic1, Ermp1, Etnk1, Fads1, Fam120a, Fam20c, Fat1, Fermt2, Fxr2, G6pc1, Gatm, Gclc, Ghdc, Glb1, Gldc, Glod5,
Glyatl2, Glyr1, Gnb1, Grn, Gsta2, Hadh, Hand1, Hao2, Hcfc1r1, Hipk1, Hipk2, HIST1H4B, Hk1, Hmga2, Hpn, Hrg, Hsbp1, Hspa8, Iah1, Idh3g, Immt, Inhbe, Inmt, Itm2c, Ivns1abp,
Kcnt1, Kdelr1, Khk, Kiaa1191, Klhdc8a, Kmt2b, Lamtor1, Ldha, Ldhb, Lgals3bp, LOC120102456, LOC685548, LOC690109, Lrp2, Lrpap1, Lrpprc, Maf, Mag, Mapk8ip1, Marchf6, Mbd3, Mdh2, Mgat3, Mgll, Micos10,
Mpc1, Mpnd, Mpp1, Mrpl16, Mrps5, Msrb1, Myh9, Ncln, Ndrg1, Ndufa3, Ndufaf8, Ndufb11, Ndufb8, Ndufs2, Ndufs7, Nek7, Niban2, Nipsnap1, Nisch, Nlgn2, Nnt, Nptxr, Nr0b2, Nr2f2, Nr2f6,
Nudt4, Ogt, Osgin1, Pabir1, Palm2akap2, Papss1, Pbld1, Pccb, Pcmtd2, Pcsk6, Pcsk7, Pdk2, Pdzk1ip1, Pecr, Perp, Pfdn1, Phb2, Pip5k1c, Pkp4, Plat, Plec, Plekha1, Plod2, Pnrc1, Popdc2,
Ppfibp1, Ppp1ca, Ppp1r1a, Ppp1r1b, Ppp1r9b, Prkra, Psmb7, Psmd11, Psme1, Ptcd3, Pts, Pttg1ip, Pyroxd2, Rad23b, Rai14, Rap1gap, Rarres2, Rbbp7, Rbm39, RGD1561181, RGD1565157, Rhoa, Rmnd5a, Rnf128, Rnf19a,
Rnf5, Rnls, Rpl10a, Rpl29, Rpl32, Rps10, Rps11, Rps15, Rps17, Rps3a, Rrbp1, S100a1, Sdhb, Sec31a, Secisbp2l, Septin4, Serf2, Sert1, Slc17a5, Slc22a12, Slc25a3, Slc25a36, Slc3a1, Slc45a3, Slc66a2,
Slc6a18, Slc6a8, Smad5, Smpd1, Snw1, Snx3, Spon1, Spry1, Sptbn1, Src, Srsf11, Stmp1, Stx7, Sult1c2a, Tacr1, Tagln, Taldo1, Tardbp, Tbc1d14, Tceal9, Tff3, Thap4, Timm13, Tle2, Tln1,
Tmem134, Tmem205, Tmem50a, Tmem50b, Tmlhe, Tns1, Tpcn1, Tpt1, Tspan12, Tuba1b, Ubr4, Ubxn6, Unc5a, Upb1, Uqcrc2, Uqcrh, Vegfa, Vps25, Vps29, Vps51, Vps9d1, Wbp2, Wnk4, Xylb, Ypel3,
Zfp36l1, Zmynd8

Down-regulated or lower (298):
Abhd17c, Acaa1b, Acaa2, Acadl, Acp2, Acsl3, Acsm2, Adh1c, Adipor2, Adss2, Auh, Aifm1, Ak2, Akr1a1, Alas2, Anapc11, Ankmy2, Ankrd13c, Anpep, Anxa1, Apcs, Aqp7, Armc10, Atp1b3, Atp5mc1,
Atp5po, Atp6v1a, Atp6v1h, Bckdhb, Bkgd, Bola1, Bpgm, Bpnt1, Bri3, Btbd1, C10h5orf15, Calb1, Calm3, Cand1, Ccn2, Cdipt, Cdv3l1, Chmp5, Churc1, Ciao2a, Clta, Cmbl, Cmtr1, Cnn3, Commd8,
Coprs, Cops6, Cox7a2l, Cx3cl1, Cyb5a, Cyb5b, Cycs, Dab2ip, Dao, Ddc, Ddx1, Ddx6, Depp1, Dgkg, Diaph1, Dnaja2, Dnpep, Dpp4, Dpys, Dusp3, Dusp7, Eef2, Egf, Eif2s1, Eif5,
Epcam, Esd, Etf1, Ethe1, Exosc4, Ezr, Faap24, Fahd1, Fahd2a, Fam111a, Fbp1, Fbxl5, Fcf1, Fh, Fhl1, Fkbp1a, Fmo1, Fmo3, Fn3k, Fos, Fth1, Fxyd2, Gadd45a, Galnt11, Gamt,
Gbe1, Gc, Gdi2, Gfm1, Ggh, Gpr21, Gpx3, Gspt1, Gsta3, Gstp1, Gstt3, Gucy1b2, Haao, Hadhb, Herpud1, Hexa, HIAT1, Hmgn1, Hnrnpk, Hprt1, Hsd11b2, Hspa4, Hspe1, Ibsp, Id4,
Ifngr1, Igfbp3, Igfbp5, Il33, Jup, Kat5, Kcna2, Klf9, Klk1b3, Kmt5c, Krt7, Lamp1, Lamp2, Ldhal1, Ldhd, LOC103690178, LOC302085, Macrod1, Manba, Map2k1, Map4k3, Mapre1, Med1, Mef2a, Mesd,
Mgmt, Minpp1, Mrfap1, Mrpl11, Mrpl15, Mrpl30, Mrpl53, Mrps23, Napa, Nat8f3, Ndufa10l1, Ndufa5, Nedd8, Nfe2l2, Nid2, Nit2, Nomo1, Nop53, Npm1, Nr1h4, Nsa2, Nudt16l1, Nudt7, Pacc1, Pah,
Park7, Pcbp1, Pck1, Pdia3, Pebp1, Pgam1, Pgk1, Pgrmc1, Pitpnb, Pkig, Pklr, Plpbp, Plpp3, Ppa1, Ppp2cb, Ppp2r5c, Prdx1, Prelid1, Prph, Prps1, Prxl2b, Psat1, Psma1, Psma4, Psmb3,
Psmc2, Psmd2, Psme2, Ptpn11, Puf60, Rab29, Rab5if, Rab6a, Rack1, Raly, Ranbp1, Rbm10, Rbp1, Rbpms, Rbpms2, Ren, Rin2, Rnasek, Rnps1, Rpl10, Rpl12, Rpl39, Rpl6, Rps6, Rpsa,
Rrp7a, Sae1, Scnm1, Sdcbp, Sdf4, Sec11a, Sec23b, Selenoh, Selenop, Sephs1, Serp1, Sertad1, Slc19a1, Slc22a1, Slc25a10, Slc25a30, Slc25a4, Slc37a4, Slc3a2, Slc4a4, Slc7a12, Snrnp27, Snx5, Sod1, Sod2,
Sostdc1, Sparc, Spp2, Stat3, Stmn1, Dst, Sumo3, Swi5, Tagln2, Tbca, Tcp1, Tgoln2, Timm17a, Timm21, Tm9sf2, Tmed7, Tmem183a, Tmem252, Tmem80, Tnfsf12, Tpm4, Tprg1l, Trappc1, Trappc2l, Tsc22d3,
Tsen15, Tsen34, Tspan3, Tst, Txn1, Txnip, Uap1l1, Uba2, Umod, Urod, Use1, Uso1, Vapb, Vdac2, Vdac3, Washc3, Wbp1l, Wdr1, Wfdc2, Ybx3, Zdhhc16, Zfand6, Zfp354a
